Organism: Homo sapiens
Source: CM4AI KOLF21J CRISPRi Gene Perturbation Atlas, Harmonizome

Up-regulated genes (228):
RORB, HSD17B13, KLK2, DCST1, OR2J2, CHIA, POU4F3, GDA, FOXE3, IL37, PKNOX1, LAIR2, POGLUT3, ABCA4, TMPRSS13, PTGS2, FGG, LSM1, LY86, E2F8, RGCC, BMS1, MCCD1, BFSP2, NT5E,
TMEM275, SLURP2, TFF3, DRC1, NPR3, IL40, TMEM212, KLHL41, CMTM5, MAGEA11, RSPO3, OVOL3, CALHM1, C10orf90, CAPS, C2orf66, DUOXA1, CCDC27, BHMT2, ASB11, GPR12, PRDM8, SERINC4, CHRM4, WFDC10A,
SUPT6H, WDR5B, ABCG5, GIMAP2, CFAP65, NEUROD2, FAM240C, ERAP2, SERPINI2, PCDHGC5, TOM1L2, HPGDS, TGM5, UGT2A1, RSKR, VCAN, SIRPB1, ANKIB1, CHD5, ADRA1B, PRPF19, KLRK1, STRA8, PBX3, ASB9,
GPR35, LONRF3, CTSE, WDFY1, DUSP29, BSX, WFDC1, MMAA, DENND5A, MCM6, TDRD1, BTBD16, CFAP91, TECRL, UTP6, SLC22A24, NGB, TBC1D26, ZC3H12D, CEACAM20, PGLYRP2, SOX18, PDE1B, PRDM7, SPRR2F,
PRDM12, FGF5, NELL2, AP1S3, AMN, DRICH1, PDCD5, GRM1, GNG5B, CATIP, CIITA, FAM114A2, GRIA2, CFAP61, CRHBP, WASHC4, GLT1D1, OR2AT4, CBLN3, SEMA4D, CFAP299, ASCL2, LYPD8, SDR16C5, SMR3B,
TNFRSF19, SPATA24, SPEM1, PNMA2, ANGPTL6, MMP10, C14orf119, OR4F17, RBBP8NL, RIBC1, GDF10, LCT, RBM46, DPRX, DMBX1, CTRC, FTSJ3, RNF32, SPATA31H1, CARD16, MS4A18, ANKRD22, STOML3, METTL8, PRDM9,
CALHM3, CST7, SSTR1, NUGGC, ABRA, CPA2, GNL1, DUOX2, TNFRSF17, PCDH12, ZNF770, NXNL1, KCNK12, RGPD3, ANXA1, RGS17, OR13A1, SHTN1, ZNF707, CFB, MYOM2, WFDC9, RNLS, TMEM132D, DMC1,
CPNE3, DEDD, SPATA22, FOXRED1, CCR7, FNDC9, PTTG2, MS4A13, TRERF1, PHACTR2, MS4A7, MAN2B2, OLIG2, SLC11A1, RBFOX1, CSF1R, SERPINA10, CEACAM8, GJB6, BTBD6, TRIM15, SPATA46, NAT16, BTG1, LDLRAD4,
GPR85, ITLN1, PBRM1, OR56A4, SMPD1, OR5H2, ZNF280B, TNFSF15, FYB2, ZNF831, SPDYE10, SERPINA6, IMPG2, HHIPL2, CGB3, AQP7, ITGB3, UGT1A10, SYP, VN1R1, ZC2HC1B, ASB15, RP1, ZNF766, TUBAL3,
IBSP, C5orf58, LYVE1

Silenced gene: CEP104
